# CPC006 H1299 6H-quinacrine dihydrochloride dihydrate-10.0

Organism: Homo sapiens
Source: Enrichr library LINCS L1000 Chem Pert
Set type: genes differentially expressed after treatment with a drug or compound
Resource: https://clue.io/

Up-regulated or higher (141):
PEA15, PPP1R13L, REX1BD, SLC35E2A, POU3F2, DPT, AMPH, CYP2A7, SSTR3, NAXD, XPNPEP1, LYST, ATP2B3, PLSCR4, SOX11, CD8B, ERC2, SERPINB3, PODXL, SLC17A2, FN1, PLXDC1, ZWILCH, PDLIM4, ZXDC,
CD7, ZNHIT2, NQO2, PON1, SPPL2B, NPTX1, ZNF821, ADA, OR2J3, ITGB6, PLOD2, ZNF79, CBFA2T2, CHMP4A, NPR2, DDB2, NOX1, PLXNB1, CACNA1G, CD24, PLXNA1, IKBKB, SPN, AUP1, SPINK2,
ALDH7A1, BCLAF1, CACNA1D, IPO9, KAZN, RFPL2, ZNHIT6, SLC38A7, RNASEH2A, CNOT3, TRAM2, PLS3, CCND3, BDH2, BTF3P11, SIKE1, NOTCH1, SRGN, ZSCAN18, ARHGAP33, GUCY1B2, RIMS2, ATP8A1, IL12A, CUL4B,
ARHGAP35, DSG2, IFI44L, ATP6V1C1, FOSL2, LILRB3, SRPK3, GYG2, NUP93, NRP2, FASTKD5, KIF5C, RFX1, NPR3, PLVAP, COCH, TAF4, SRC, CNOT8, CSNK2A1, SOD2, ZWINT, OXA1L, HBB, JAK1,
CASP1, BUB1, CASP6, APOE, HDAC6, LPCAT4, SLC30A10, SLC38A6, CLCN7, ARG2, HSPA8, SLC3A2, SNAPC3, CMPK1, PTPN14, POLR3F, RPL18, ITGB5, CASK, POP5, ZSCAN2, AKIRIN2-AS1, PLSCR2, NPAS2, PUDP,
KLHL26, ZNF83, SQLE, CCDC91, OGDH, PLP1, SLC29A1, RGS5, ABCE1, NPTN, SLC22A1, ABAT, NALF2, CIAO1, RPL31, NSUN5P1

Down-regulated or lower (41):
- ABHD2 (abhydrolase domain containing 2, acylglycerol lipase)
- ALMS1 (ALMS1 centrosome and basal body associated protein)
- ANXA2P3 (annexin A2 pseudogene 3)
- ATXN7L1 (ataxin 7 like 1)
- BLMH (bleomycin hydrolase)
- BLNK (B cell linker)
- BLOC1S1 (biogenesis of lysosomal organelles complex 1 subunit 1)
- C2 (complement C2)
- CAB39 (calcium binding protein 39)
- CACNA1I (calcium voltage-gated channel subunit alpha1 I)
- CBLB (Cbl proto-oncogene B)
- CEBPD (CCAAT enhancer binding protein delta)
- CNOT6 (CCR4-NOT transcription complex subunit 6)
- CTSL (cathepsin L)
- CTTN (cortactin)
- CXCR6 (C-X-C motif chemokine receptor 6)
- DCAF6 (DDB1 and CUL4 associated factor 6)
- DRAP1 (DR1 associated protein 1)
- DTX2 (deltex E3 ubiquitin ligase 2)
- ETV5 (ETS variant transcription factor 5)
- EXO5 (exonuclease 5)
- FBXO9 (F-box protein 9)
- FKBP4 (FKBP prolyl isomerase 4)
- GPATCH8 (G-patch domain containing 8)
- HESX1 (HESX homeobox 1)
- HLA-B (major histocompatibility complex, class I, B)
- HOXA10 (homeobox A10)
- IQSEC3 (IQ motif and Sec7 domain ArfGEF 3)
- JPT2 (Jupiter microtubule associated homolog 2)
- JUN (Jun proto-oncogene, AP-1 transcription factor subunit)
- KCNMA1 (potassium calcium-activated channel subfamily M alpha 1)
- KIF14 (kinesin family member 14)
- LAMP5 (lysosome associated membrane protein 5)
- MEST (mesoderm specific transcript)
- MPZL1 (myelin protein zero like 1)
- PSMG1 (proteasome assembly chaperone 1)
- RTL8C (retrotransposon Gag like 8C)
- SH3BP5 (SH3 domain binding protein 5)
- TNFRSF25 (TNF receptor superfamily member 25)
- UBE3C (ubiquitin protein ligase E3C)
- ZMYM2 (zinc finger MYM-type containing 2)
